Gene set: BCAS3
Species: Homo sapiens
Database: Harmonizome dataset LINCS L1000 CMAP CRISPR Knockout Consensus Signatures
Description: breast carcinoma amplified sequence 3.  (NCBI Entrez Gene Database, 54828)
Link: https://ncbi.nlm.nih.gov/gene/54828
Set type: gene perturbation
Association: gene-gene associations by differential expression of gene A following perturbation of gene B
Measurement: gene expression by L1000 assay

Increased expression (250):
BMP2, SPRR3, BMP4, AKR1B10, KRT13, HSPB1, MBOAT7, NRCAM, RGS5, HSPB8, PEG10, OLFML2A, BST2, KRT18, IGF2BP3, GPRC5A, MATN2, DHRS2, AQP3, LGALS3BP, HSPA1A, CRYAB, FNDC3B, MGLL, FCGBP,
HBEGF, IKBKE, P3H2, PLK2, KRT14, JAG1, FABP5, ABLIM1, CYP4B1, EFNB2, MSLN, SFRP1, CFD, TNNC1, IGFBP6, GPX3, ADM, RND3, ZMIZ1, KRT8, ADGRL2, ABCG2, ACTG2, C3, RCBTB2,
DEPP1, ATF3, ID1, CSRP2, TFPI, NES, S100A11, CARD10, FBN2, TBX3, TNFRSF21, TPM2, ID3, CRABP2, CRABP1, SIK1, PTN, TGFA, PNMA2, AKR1C2, EDN3, ALDH1A1, INAVA, SERPINB1, FGFR1,
PDGFRL, LAMB1, L1CAM, BCL3, TNNT1, TRIM16, RHOBTB3, VLDLR, FGFBP1, LOXL2, EHD2, OAS1, DUSP5, FIS1, TM4SF1, GPX2, RBM47, PITX1, CCN2, TMT1A, MCAM, SPRR2B, KRT15, MAST4, FOXF2,
IGSF1, FN1, ABCA1, RHCG, AKR1C1, HHEX, S100A7, KRT20, FAM107A, RTN2, ROBO1, COL4A6, KRT6A, PELI1, GNG11, FILIP1L, BAMBI, SGCE, CASP7, CRYBG1, IFI16, DENND1B, TFPI2, MYOF, SGK1,
EPHA2, JUP, CAV1, PCOLCE2, CD9, ZNF423, PI3, TACC2, SOD3, DYNC1LI2, DES, VAMP8, PDLIM1, SULT1A2, CD34, VWF, HSPA5, FABP4, SSBP2, LRRC17, SPRR1A, TRAF3IP2, MGP, SLIT2, RELB,
MYH11, PPARG, CA4, F2RL1, MIR22HG, CA12, NUDT9, PLCE1, CXCL8, ZNF706, PBX1, HNRNPM, CAVIN2, PIM1, ZFP36, CCL20, DCHS1, NPIPB3, ATP1A2, RAB21, PLTP, TMEM243, ZHX2, NDRG1, SCGB2A1,
COG7, PCSK5, AFF1, SPATS2L, KCNJ16, PARP12, LIMCH1, MAFF, NAV2, DDX21, PDGFD, EIF4G1, TNS3, SCD5, FHL1, LITAF, SPTBN1, SPRY2, HPGD, PCDH17, TACSTD2, MICAL1, SYNPO, ENTREP1, ADGRG6,
PFKFB3, CHGB, DENND2A, MTUS1, CDK18, TTN, ANXA1, CLCA4, LYN, NT5C2, IER3, SULT1A1, METRN, GRK5, CFI, ACKR3, OPHN1, PXDN, CAPG, RRBP1, CTSC, DSG3, IVL, SCPEP1, ARAP3,
BCAT2, DENND3, SPRR1B, ISL1, CCDC68, ADAM10, FBLN1, LGALS13, PHLDA1, KCNJ2, PTGER4, AMOTL2, P2RX5, PPP1R15A, XAF1, DKK1, ITGA3, LAMB3, NRG1, KLF2, RFTN1, FUT1, HNRNPA2B1, BTG2, LGALS9

Decreased expression (249):
ADO, ARPP19, SORD, HS2ST1, ECI2, NFATC3, MICAL2, DNAJC12, CCR7, FCER1A, TMEM158, EGR2, PPP3CA, F5, PROM1, HOXC6, TMSB15A, CYP1B1, LTF, RPA3, ALOX5, BMI1, TSPYL4, NRGN, COMP,
CHI3L1, TIMM22, TDO2, SC5D, LRRC15, ITK, H2AC25, COL10A1, PRKACB, SNX10, GNAO1, PRKCB, MXRA7, ARG1, ERI2, SLC5A6, EAPP, CRYM, MYO1D, AQP9, SELL, CHAC1, TIMM9, CPVL, CXCL9,
CP, HSD11B1, DHCR24, GSTM3, RAMP1, HK1, PCP4, HLA-DPA1, HP, STEAP1, SPTSSA, CEL, GLO1, LUM, CYP2E1, COPS7A, KYAT3, SLC1A1, GZMB, C1orf115, CD2, CCR2, DCXR, CYFIP2, MARCKSL1,
GALNT3, NPY, GSTO1, ELOVL5, H1-0, DEGS1, FCN1, ITGBL1, NMU, INHBA, MAP7, TARP, VCAN, ZBTB18, SLC15A2, C11orf21, POLR2G, TOX3, SAR1B, BNIP3, MSMO1, CXCL12, ZNF184, ASF1A, HMGCS1,
PPP2R3C, DEFA4, GZMK, PMEL, RWDD1, PID1, ITGAE, AGR2, CEACAM8, BASP1, GREM1, ATF1, HSD17B6, FAM30A, CSRP3, RCN2, CCL4, GANAB, FASTKD3, CSTF2T, ALCAM, OXSM, KCNN2, AKAP7, APLP2,
ADI1, SRP9, MMP8, UBE2D1, GPM6A, HPR, OSBPL8, RAC2, INPP5A, BCL2A1, DHCR7, CD8A, DNAJA3, DCN, GJB1, CCR1, CCL18, CEP15, GNG10, CMC2, PPP2R5C, CDC42EP3, PLA2G7, HIGD1A, EHF,
IFT25, RAD23B, SKP2, GOLGA7, PON1, ATXN1, PHB2, SKIC8, INTS6, GADD45G, DCK, POLB, SEPHS2, NRN1, CPOX, CPS1, RPRD1A, CYBRD1, PON3, UGT2B15, HS3ST1, MPHOSPH6, THY1, RGS10, CUX2,
NAP1L3, TYR, STAT4, ADK, SS18L2, NRBF2, TSPAN6, TIMP1, TMEM126B, DUSP2, FGR, CEMIP, TMEM267, ADH5, TFR2, PIGK, SGPP1, IFNG, PLPPR1, MRPS30, G3BP2, KCND3, EAF2, THYN1, BDH1,
DLEU1, ELP5, NOTCH2, RPS26, GCH1, GPR171, F9, PENK, EPCAM, CLMN, IL10RA, PRUNE1, TM7SF2, TTC33, ABHD10, THAP12, ACSL1, KMO, HBD, MRPL49, CSPG5, HLA-DMB, APCS, PSMA6, RAD51C,
GEMIN2, ALDH1B1, MAMLD1, POLE2, MFAP3L, AK5, PCSK6, RNF144A, SPON1, DCT, EVI2A, IDI1, CXCL13, ARMCX6, SPAG4, NEDD4, GPR18, GYG1, TGFBI, MPC1, ALDOC, PDP1, MYBL1, PPBP
